Organism: Homo sapiens
Source: Enrichr library LINCS L1000 Chem Pert
Set type: genes differentially expressed after treatment with a drug or compound
Resource: https://clue.io/

Up-regulated or higher (223):
IFT81, CDC45, PTPN22, STK38L, ALG12, MIA2, ATXN2L, DLGAP2, ARHGEF3, BTN2A2, HAVCR1, UBQLN2, NCKAP1, PTMA, ITM2B, HNRNPAB, TUBB3, REEP4, ATP6V0A1, CDC40, PKP3, ASIC2, CD44, GPR107, EDA2R,
HSP90B1, NABP1, ATP6V0A2, HOMER2, TADA3, KLHL21, TAFAZZIN, IGFBP1, ANKRD10, CEP104, LOXL3, MTMR7, TNFRSF9, SMYD3, RREB1, COPZ1, NCR3, GYPA, AURKA, TFDP2, CCL25, WSB2, CHMP1B, GULP1, IKBKB,
BFSP2, RAD50, INTS3, NBR1, STUM, POLD4, BTD, GGCX, OR10H2, PKLR, AQP1, BBX, TBC1D1, ARL6IP1, C1QA, RHOV, CEP85, PTPRF, SYK, ITGB5, CDC27, NPBWR2, NPTX1, PXDC1, CLU,
PTPN18, MBNL1, SPACA9, MYOZ2, KXD1, C1QB, PMEPA1, AKAP8L, GABRB3, DTNA, LRTM1, BCLAF1, MAP3K7, TCP10L3, ULK2, CFH, LAMB4, WSB1, HNF4G, WNT7A, APPBP2, DNAJB4, AKR1B1, LOC145678, ZC3H7B,
GYG2, MPC2, ZNF586, PRPF18, EDEM3, MAP3K11, HEMK1, P4HA2, GPR37, EPOR, ARHGAP28, NPTN, ACSBG1, HTR5A, BSPRY, EN1, INKA2, MELK, ADCYAP1, GTF2E2, TAF1A, PAGR1, CLIP1, CCND1, DYRK2,
KIF18B, EPS8L1, DNASE1L2, ESR1, SH3BP5, CRTAP, OLFML2B, CNPY2, EPN2, CLEC16A, ACAA2, DPM2, MT1G, CCKBR, C11orf71, C1orf116, ARHGAP33, HLTF, HERC6, FNBP1, FAM149B1, DDX31, ODR4, CAPZA2, NEUROG3,
RPA1, CCDC59, SLC25A13, MEAK7, ARHGAP35, CEP68, FAM168B, ASMTL, TWF2, AASS, PTK2B, ANGPT2, HIGD2A, AP2S1, RAB2A, CASP1, IL17RC, FN1, CDV3, C2orf42, PMM2, BAP1, HIGD1B, SOX11, HSPG2,
APOOL, NPEPL1, RFC2, CCND2, SLC30A10, C5, MEIS3P1, CBLL1, ADH5, IKBKE, HSPH1, DICER1, ERG, ZCCHC24, ABCE1, CD93, EZH2, SIRT3, CCR9, ELF5, INHBE, ADCY2, REEP5, NREP, ZNF287,
UTP14A, IFT22, MAP2K2, FOXC2, RNF167, LAP3, REG1CP, PRCP, UBE2C, TCERG1, JPT2, SORBS1, GPR22, COL11A2, PRKAG2, CDH3, APOE, ADAM17, ATP11A, CTBP1, AGO2, BIN2, ENSA

Down-regulated or lower (126):
AAAS, ABCC8, ACOX1, ACRV1, ACVR1B, ADAM28, ADD3, ADK, AKR1C1, ALOX5, ALX4, ANAPC5, AP3S2, ATP6V1D, ATXN7L1, B4GALT1, BBLN, BCAR3, BCAT1, BEX4, BID, BLMH, C2, CA14, CACNA1I,
CACNA2D1, CAPRIN2, CBS, CCDC33, CCDC40, CDK5R1, CEP57, CEP97, CHL1, CHRNA5, CIITA, CISD1, CLTC, COL8A1, COPB2, CORO1C, CPM, CRY2, CRYZ, CST7, CSTF1, CUL4A, CUL4B, CYFIP2, CYP1A1,
DAXX, DCP1A, DCPS, DDB2, DEGS1, DHRS2, DHX35, DNAI1, DNAJB12, DUSP1, EFCAB14, EHBP1, EPB41L1, FAM162A, FANCF, FAT1, FCER2, FGF18, FGF2, FGFR2, FMO2, FOXD2, FOXK2, FPGT, GABBR2,
GABRA4, GAD2, GAP43, GARRE1, GATA3, GOLPH3, GPD2, H1-1, HAND2, HDGFL3, HHEX, HPN, HSPA1A, IFNA2, ITGA8, JMJD6, LAPTM5, LIPA, LPGAT1, LRRC15, MAMLD1, NR5A2, NRAS, NRP1, PAX8,
PIK3R4, PPAT, PPP1R17, PSMD10, PTGS1, PTK2B, PUM2, RECK, RETREG2, RGS5, RNPS1, RTN2, RXYLT1, SATB1, STAT5B, TBC1D31, TLE1, TMCO1, TXNL4B, USP6NL, WDR26, ZNF862, ZSCAN18, ZSCAN2, ZSCAN5A,
ZSWIM1

Gene set: CPC006 HT29 24H-curcumin-48.0
